Organism: Homo sapiens
Source: Harmonizome dataset GEO Signatures of Differentially Expressed Genes for Viral Infections
Set type: virus perturbation
Association: gene-virus associations by differential expression of gene following viral infection
Measurement: gene expression by microarray

Increased expression (300):
FADS2, MSL2, RBM3, CROCCP2, C19orf44, ESRRB, PNKD, HERC2P2, WDR90, USP32P1, ALOX12B, ZNF550, DNAH2, GGA1, TMPRSS2, TAFAZZIN, ZNF266, WASH2P, TMOD4, DYRK2, SGCA, TAS2R5, KLF9, FAM156A, PPP2CA,
NXT1, SLTM, RIMS4, AVIL, CYRIB, HUNK, CCNL2, DTNBP1, DHX35, SS18L1, AQP1, UBC, ZNF583, KIF19, EGFL8, FBXL8, CDC42SE1, TRA2B, CCR10, CYP11A1, L3MBTL1, KIFC2, MSL1, ZNF692, FBXW7,
SUN1, IGLL1, USP32P2, CPT1B, ST7-AS1, HERC2P7, MAFK, ARFIP2, LRRC37A3, PILRA, DBF4B, RP9P, RNF25, PLEKHA3, SLC25A29, PILRB, LMBR1L, HEMK1, HBM, KCNK4, PNPLA7, SLC6A18, ZNF133, LRRC42, GOLGA8S,
UIMC1, TIMCC, PPAN, ADAM33, YTHDC1, CGB3, MTMR11, PAQR6, GON4L, ST8SIA3, MIR29B2CHG, SLC27A3, P4HTM, RGL2, ENTR1, PAN2, LIMS2, MTRNR2L6, SUZ12, HNRNPH1, CDHR2, D2HGDH, KIF17, CHGA, RASA1,
SEC31B, AGER, ZNF200, LGALS12, PHETA2, C11orf42, CACNA1A, NSUN5P2, MAMDC4, TRMT44, ZNF709, FHIP1B, CNOT9, COQ10A, DDX17, GLMP, PVRIG, NEIL1, KDM6A, DYNC2I1, TESK2, TUBB4B, LINC00174, POLR1HASP, BHLHA15,
NR5A2, MTUS1, LOC729164, PWWP2B, SFT2D3, NSUN5, PHACTR2, PCK1, VMP1, LMAN2L, MCM9, SH3GLB2, AHSA2P, MOB1B, PRNT, TWIST1, FUBP3, FOS, ATXN7L3B, ORM2, ANKK1, ATG16L2, BAIAP2L2, LSM14A, CCDC57,
FRS2, ZNF251, DDX11L2, DIMT1, ZNF619, ANKRD23, NUP93, ZNF333, STK36, FAM193B, FAM181A, TMEM89, GLCCI1, HSPB6, NXF1, ERVK13-1, ELAC1, GPHB5, LRIG3, FAM86FP, ITGB1BP2, JPH2, UNC119B, IKBKB, TSPOAP1,
RHPN1, CCDC40, MED26, RAB33A, ATAD3B, LINC00612, TBC1D3P2, WDR91, ASH1L-AS1, RNF169, ARGLU1, RFX2, RBM26, DEDD2, SIGIRR, MST1P2, TNNI2, PAX5, ZNF444, AMPD3, CCDC187, JARID2-AS1, BMI1, ITIH4, ECRG4,
LYG1, IZUMO4, TEPSIN, WDFY2, JPT2, KLK2, ZNF625, NBPF14, SPEG, NRBP1, CCDC17, LOC155060, DUSP1, MARK1, PTCRA, ARPC4-TTLL3, ZKSCAN4, OR3A3, LOC399491, LEAP2, C1orf174, PNPLA5, NR0B2, AAGAB, MRPL4,
C16orf86, BICDL2, SIRPB1, IFFO1, ZBTB24, NBPF3, SFR1, RRP7BP, CCT6A2P, FBF1, OR8H1, PPP1R3F, LINC00626, FOXP1, APBB3, CD6, COL27A1, SYDE2, C2orf42, RAB24, AQP8, CYP3A43, TARS3, PAIP1, ZNF223,
ESRP2, ACAP1, HPD, DNAH10, DHRS2, HIC2, IFT172, WDR4, SPATA1, ERVH-4, SCAMP4, SRSF5, PIGV, DLG4, LBX2-AS1, TOR2A, ZNF862, SMG7-AS1, ZNF578, C1orf56, INKA2, HDHD5, GPC2, HMHB1, MINDY2,
PGBD2, ZNF593, LOC93622, NLRP1, LOC100507217, GOLGA1, ANO9, PPP1R12C, C8ORF60, PUS7, SAT2, WASHC1, KDM5D, CLDN3, DMPK, LCE4A, ZDHHC11, HRH3, ZBTB47, ARHGAP27P1, SFI1, AOPEP, TMEM105, MMS19, NUP98

Decreased expression (300):
CUTA DNAJC18 TK2 RHEB ANKHD1 TAF8 ARIH1 GXYLT1 HACD2 PSMD8 ANKRD13A NTPCR EGLN1 ENTPD5 SCAND1 DCTD TAF1L UGT2B17 ARFGEF2 PEX14 JAK1 LOC283861 SLC25A3 SH2D4A STX6
LOC441455 TMCC1 PLAA LOC100132356 EIF3H GALNT11 CDK5RAP2 RAB4B YIPF2 PPM1G TMEM179B BLTP2 CNBP PAFAH1B1 LOC283788 NDUFB4 BTBD7 TSR1 INPP5F ZNF667 SSR2 MAPK14 OSBPL1A GATC RBM47
MPPE1 DDX42 UROS ZNF454 CYP2U1 WNT7A CTXN2 PLXDC2 COG1 EXT2 EYA3 USP39 NLE1 ZDHHC4 RAB5A SLX1A NME6 USP4 AHCYL2 SEC11A ARMC10 KIAA1191 NUDT18 KDM4A KRT18
EIF1AD SRSF1 BRAP SYNC FABP3 CBX1 ARPC5L RABGEF1 PTPN11 MRPS27 ATG7 SDC4 EXOC4 TINF2 TTL EIF3I GSTM1 B3GAT2 RBM14 PRMT7 REXO4 NBR2 NICOL1 ZNF664 CCDC71
PCSK6 NIPSNAP1 LOC644656 HLA-DRB1 FAM149B1 WDR45 AGMAT GGACT MTDH COX6C DERL1 KDM4D TRIP12 YKT6 RABIF CSNK1A1P1 MARCHF2 ARPC1B NANP GFER NDUFA1 DOLK TMEM33 PI3 LSM12
SMARCAL1 METTL2B LOC142937 COX7C HDAC6 NUDCD3 RPP14 ISG20L2 LOC645166 LOC100506548 CUL4A XPNPEP3 ZNF610 KPNA3 GTF3A KIF3B NOL7 GAS5-AS1 AATF ALG3 ANKRD17 TPD52L2 NLGN4Y GSPT1 SWAP70
FAF2 ABHD11 PABPN1 CHRAC1 PRMT2 SCRN1 SDR16C5 PKNOX1 LINC00115 AP1G1 ACBD6 NRDE2 ATP6V0B CLPB DMAC2 HIGD1A NUBPL VPS33B SP1 CIB2 SYT15 ARL17B LOC148413 MIA3 AP2B1
SMARCA5 SLC39A11 PARS2 TPI1 RAB5IF NOL10 STX4 GIGYF2 EMC7 GMPPA H4C11 MLST8 HEBP2 SLC35B4 ALG9 SLC12A6 TMEM64 ZC3H7A TSPAN31 ABHD3 COX18 NAA30 TMEM184C FIP1L1 RNF123
TM7SF3 SERINC3 SORD IMMP2L RAB8A ZNF568 PIGC ZNF621 NME2P1 XBP1 VPS39 BOD1L1 WASHC2C EIF4G3 CA5B NSD1 PTAFR KIAA1328 SCAMP3 SNX11 EDC3 TMED10 FASTKD5 ZNF234 MTFMT
VMA21 EPB41 RPUSD4 DHX8 ABCF2 NEDD8 ACVR2A SNX1 QSER1 SLC43A3 IPO13 PRRG2 S100A9 H4C12 QPCTL MAD2L2 TMEM128 TMBIM6 DET1 FAHD1 TMED8 ZNF641 FAM86C2P SEPTIN3 FAM220A
TLK1 ASPH RILPL2 NCOR1 TSC22D1 NDUFAF8 RASSF4 OAZ3 TMED3 PHF20 PALS2 C19orf25 NOLC1 GPKOW PRDX2 DCAF16 PDSS2 WDFY3-AS2 CYBA SPIN1 WDR59 PSME3IP1 SNX24 LRRC57 PHKA1
SDSL LOC730098 GRPEL1 DBR1 ADAT1 ERAL1 PI4K2A PDCD2 DAZAP2 CCL28 YIPF3 DHRSX ZNF354C LOC100133315 FGD5-AS1 DDX19B TUBGCP2 INVS EIF2AK4 HHAT GLB1 HEXA-AS1 ANGEL2 IL6ST UBE2G2

Set: SARS-dORF6_60Hour_23935999_GSE47960
Study: GSE47960
Link: http://www.ncbi.nlm.nih.gov/geo/query/acc.cgi?acc=GSE47960
